Organism: Homo sapiens
Source: Harmonizome dataset Tahoe Therapeutics Tahoe 100M Perturbation Atlas
Set type: drug perturbation
Association: gene-drug perturbation associations by differential expression of gene following drug perturbation
Measurement: gene expression by RNA-seq

Increased expression (100):
- PBX3 (PBX homeobox 3)
- FLNB (filamin B)
- EEF1A1 (eukaryotic translation elongation factor 1 alpha 1)
- ASAP1 (ArfGAP with SH3 domain, ankyrin repeat and PH domain 1)
- IMMP2L (inner mitochondrial membrane peptidase subunit 2)
- UAP1 (UDP-N-acetylglucosamine pyrophosphorylase 1)
- GBE1 (1,4-alpha-glucan branching enzyme 1)
- SRRM2 (serine/arginine repetitive matrix 2)
- EEF2 (eukaryotic translation elongation factor 2)
- RAD51B (RAD51 paralog B)
- SERPINE1 (serpin family E member 1)
- HIVEP2 (HIVEP zinc finger 2)
- EXOC4 (exocyst complex component 4)
- ECPAS (Ecm29 proteasome adaptor and scaffold)
- NAV2 (neuron navigator 2)
- MACF1 (microtubule actin crosslinking factor 1)
- HLA-A (major histocompatibility complex, class I, A)
- UBR5 (ubiquitin protein ligase E3 component n-recognin 5)
- BIRC6 (baculoviral IAP repeat containing 6)
- PSME4 (proteasome activator subunit 4)
- UBA6 (ubiquitin like modifier activating enzyme 6)
- MCL1 (MCL1 apoptosis regulator, BCL2 family member)
- WDFY2 (WD repeat and FYVE domain containing 2)
- LPP (LIM domain containing preferred translocation partner in lipoma)
- NCKAP1 (NCK associated protein 1)
- ANK2 (ankyrin 2)
- PTK2 (protein tyrosine kinase 2)
- MDM2 (MDM2 proto-oncogene)
- EPB41L2 (erythrocyte membrane protein band 4.1 like 2)
- TNFRSF10D (TNF receptor superfamily member 10d)
- COG5 (component of oligomeric golgi complex 5)
- DST (dystonin)
- JMJD1C (jumonji domain containing 1C)
- AFF1 (ALF transcription elongation factor 1)
- FHIT (fragile histidine triad diadenosine triphosphatase)
- AHNAK (AHNAK nucleoprotein)
- TRIP12 (thyroid hormone receptor interactor 12)
- ZEB1 (zinc finger E-box binding homeobox 1)
- PPFIBP1 (PPFIB scaffold protein 1)
- PTBP2 (polypyrimidine tract binding protein 2)
- VPS13B (vacuolar protein sorting 13 homolog B)
- CKAP5 (cytoskeleton associated protein 5)
- ANTXR2 (ANTXR cell adhesion molecule 2)
- TAC4 (tachykinin precursor 4)
- NFAT5 (nuclear factor of activated T cells 5)
- ELL2 (elongation factor for RNA polymerase II 2)
- MMAB (metabolism of cobalamin associated B)
- RASA2 (RAS p21 protein activator 2)
- FAM91A1 (family with sequence similarity 91 member A1)
- MYH9 (myosin heavy chain 9)
- YEATS2 (YEATS domain containing 2)
- YAP1 (Yes1 associated transcriptional regulator)
- TPM3 (tropomyosin 3)
- CORO1C (coronin 1C)
- LRBA (LPS responsive beige-like anchor protein)
- MCTP1 (multiple C2 and transmembrane domain containing 1)
- RPL3 (ribosomal protein L3)
- NFKB1 (nuclear factor kappa B subunit 1)
- ASPH (aspartate beta-hydroxylase)
- CALU (calumenin)
- UBC (ubiquitin C)
- TMEM87A (transmembrane protein 87A)
- ITGB1 (integrin subunit beta 1)
- HNRNPA2B1 (heterogeneous nuclear ribonucleoprotein A2/B1)
- HSP90AB1 (heat shock protein 90 alpha family class B member 1)
- ZNF292 (zinc finger protein 292)
- FAR1 (fatty acyl-CoA reductase 1)
- SNX9 (sorting nexin 9)
- ADAM17 (ADAM metallopeptidase domain 17)
- ENTPD7 (ectonucleoside triphosphate diphosphohydrolase 7)
- PSMD14 (proteasome 26S subunit, non-ATPase 14)
- CAPZA1 (capping actin protein of muscle Z-line subunit alpha 1)
- EXT1 (exostosin glycosyltransferase 1)
- MLLT10 (MLLT10 histone lysine methyltransferase DOT1L cofactor)
- NUP58 (nucleoporin 58)
- MAPK8 (mitogen-activated protein kinase 8)
- IL6ST (interleukin 6 cytokine family signal transducer)
- PCBP2 (poly(rC) binding protein 2)
- VPS13C (vacuolar protein sorting 13 homolog C)
- PALM2AKAP2 (PALM2 and AKAP2 fusion)
- CAND1 (cullin associated and neddylation dissociated 1)
- STK24 (serine/threonine kinase 24)
- ZNF438 (zinc finger protein 438)
- CASP4 (caspase 4)
- ATP2A2 (ATPase sarcoplasmic/endoplasmic reticulum Ca2+ transporting 2)
- P4HB (prolyl 4-hydroxylase subunit beta)
- SFPQ (splicing factor proline and glutamine rich)
- CDC42BPA (CDC42 binding protein kinase alpha)
- TFPI (tissue factor pathway inhibitor)
- SREK1 (splicing regulatory glutamic acid and lysine rich protein 1)
- EFL1 (elongation factor like GTPase 1)
- ANKRD17 (ankyrin repeat domain 17)
- TNFRSF10B (TNF receptor superfamily member 10b)
- ARHGEF12 (Rho guanine nucleotide exchange factor 12)
- CAPRIN2 (caprin family member 2)
- ATP13A3 (ATPase 13A3)
- EIF4G2 (eukaryotic translation initiation factor 4 gamma 2)
- ERC1 (ELKS/RAB6-interacting/CAST family member 1)
- LRCH1 (leucine rich repeats and calponin homology domain containing 1)
- GALNT18 (polypeptide N-acetylgalactosaminyltransferase 18)

Decreased expression (100):
HSPA5, DLC1, MT2A, RPL8, RPLP1, HSP90B1, FTL, RPS6, PTMA, SEMA3A, HMGA1, RPL35A, RAD21, TPM4, S100A2, TPT1, RPS24, RPS8, TMSB10, RPL7A, C2CD2, RPL12, RPS20, INTS6, NAP1L1,
RPL23, ACTG1, GNAS, KDM3A, RPL7, PGK1, SMURF2, RPL35, S100A9, LAMB3, SCD, SSR3, RPL37A, MTDH, RPS12, YWHAZ, EGR1, IFI16, VDAC1, EIF1, HSPD1, ASH1L, LDHA, BHLHE40, AGO2,
RPS27A, RPS27, FRMD6, RUNX1, RPL31, RAB7A, MATR3, RPL30, PABPC1, RPS19, RRBP1, CEP350, RPS29, GAPDH, RPLP0, RPL32, TAF1D, WNT2B, RPS5, RPL18, NABP1, SLC25A36, HMGB2, RPL11, LOC102724023,
RPL34, RPL26, HMGA2, HNRNPU, RPL36A, RPS21, CDK13, MYL12A, RPLP2, PHF3, RGMB, RPL39, RPL9, SQLE, HNRNPK, TBCA, SLC9A1, RPL13A, RPS16, PKM, ARFGEF2, RPS25, FRMD4A, FBXO11, GPATCH8

Gene list: Rucaparib (phosphate)_RKO
Rucaparib (phosphate) perturbation in RKO cell line (Tahoe Therapeutics)
